# CREM KO MOUSE GSE29592 CREEDSID GENE 2558 UP

Organism: Mus musculus (genes given as human orthologs)
Source: ChEA3 benchmark signatures
Content: genes that go up after a single transcription factor is knocked out, knocked down or overexpressed (GEO study)

Genes (244):
VNN3P, LRCH2, MGAM, HYCC2, FCHO2, IFIT1, PRG4, SAMD9L, TPR, SLC17A3, CPS1, ATP13A3, PHIP, ZNF638, FABP1, SMARCA1, AGT, LRRCC1, AZGP1, NRIP1, CCAR1, IFT74, ARHGAP5, PTGER3, BHMT,
PMVK, HNF4A, SLC6A13, DEK, PNPLA8, PLA2G12B, MALAT1, GCC2, DIO1, CIDEB, ADH4, FABP2, MOGAT1, FGG, TMT1B, DNAJC21, POLR1F, APOH, DMRT2, SMC6, TMED5, NPR3, C1GALT1, ESF1, UOX,
PCM1, IDO2, SMC4, DYNLT3, MIR379, CDC50A, MECR, NNMT, APOC3, ACVR1C, HDDC3, SLC10A5, DZIP3, AMBP, FIRRE, ADAP1, FBP1, APOA2, UBE2V2, MIA2, CD2AP, IFNA16, THOC2, KIF5B, MGST2,
LTC4S, MTARC1, FADS3, ROCK2, AADAC, POU2F1, MBLAC2, PNISR, TMEM184C, CMTM8, ZFC3H1, LMBRD2, PTPN4, PLG, CAV2, APOB, CCDC66, ZNF292, SLC17A2, TMEM79, SCLT1, HSD17B13, ABCB11, SLC27A2, KNG1,
HAO1, MIR99A, YTHDF3, CFI, PIGR, BAAT, MIR200C, H1-2, CRP, DBT, SGK2, EIF5B, RGS5, SLC15A2, GDPD3, TMEM182, HPX, CYP27A1, SLF1, XIAP, C4BPA, CFHR1, NFIB, PBRM1, UCP3,
NBEAL1, APOC1, TMEM196, STRBP, SLC2A5, HGD, CCDC3, DSEL, SPOCK3, RBP7, TIMP4, RSBN1L, REEP6, NSDHL, SEPTIN7, APOA1, ACOX2, PALMD, PALS2, PCMTD1, ALDOB, CIMAP1C, ENTPD8, IKZF5, TTR,
ERBIN, SLC16A7, MIR568, AADAT, KLHL24, FAH, HOXC8, SGCD, VTN, HMGN5, CDSN, CPN2, CBS, DNAJC22, THRB, CWF19L2, LZTFL1, ACYP2, UGT3A2, LUC7L3, ROCK1, HAAO, HPD, OTC, MIR29C,
PANK3, HSD17B6, ZFX, HERC6, ECHDC1, MYSM1, ACSM1, ARID4B, PZP, PABPC4L, MPP7, ELOVL6, PAH, RGCC, MBNL2, SLC10A1, TSHR, SLC38A3, CDH6, PRPF40A, ACBD5, FGB, U2SURP, GYPC, H4C9,
HOOK3, GJB1, PKP2, MIR10A, BDP1, PPP4R3B, SSB, ASPN, NIPBL, B3GALT2, TRIP11, SAA2, MYL1, APOA5, RIOK3, EEA1, ORM2, MBL2, BCAP29, ATRX, ANGPTL3, SERPINC1, TUT4, ZC3H6, SLC24A3,
MEG3, CLOCK, SNTB1, AQP11, STARD4, LRRC58, APOL6, CHM, MEIOB, SLC2A4, HAMP, RBM25, GULP1, FGA, ALDH8A1, NABP1, ARHGAP6, CNTLN, SERPINF2
